Painful Non-Painful Nf2 Set1 GSE138344 1
Homo sapiens, Enrichr library RNAseq Automatic GEO Signatures Human

Study: GSE138344
Set type: genes differentially expressed between conditions of a GEO RNA-seq study

Up-regulated or higher (250):
GOLGA6D, SPATA46, HESX1, MTCYBP2, EPHA6, AC009963.3, RHEBP1, RBM11, OR4F14P, HNRNPA1P42, H2BW2, HOXA10, ZNF727, BP-2171C21.2, USP9Y, RP11-256K9.1, FGF7P2, FRG1JP, LRRC53, YES1P1, ZNF431, ITSN2, RMND1, ANKRD30BP2, ZNF85,
ANKRD20A17P, MIX23P5, RP4-706A16.3, CTD-2550O8.7, RP11-558F24.2, RP11-666A8.11, BX004987.1, ANKRD18B, NUDT12, CPSF4L, FGF7, OIP5, TXLNGY, ASCL4, BP-2189O9.2, ANOS2P, GALNTL6, H2BC21, MTND6P4, TFAP2B, CLEC4A, PHEX, GRIA4, RP3-405J10.5, LIPI,
UTY, RP3-522P13.2, CCSAP, SLC68A2P, STIMATE-MUSTN1, TPT1P4, MED12L, CALCR, C9orf153, PJVK, SEL1L2, CACNB3, FKBP6, C5orf34, POU5F1B, PRKY, RP11-111F5.5, H2AC20, RP11-497H16.7, MARCHF1, NOS1AP, EIF1AXP2, ZNF807P, LEFTY1, MTCO1P47,
PTPRD, PUM3, RP11-864J10.2, HCN1, SEPTIN3, ACCS, CDY4P, CCDC112, SPDYE19P, ANKRD20A8P, ANKRD20A18P, NPY5R, SPA17P1, RPS4Y1, ZFY, ITGBL1, ZNF738, ABC7-42418200C9.1, EIF1AY, NWD2, KRT17P4, NEURL2, SLC66A1LP, C12orf42, LAG3,
FGF14, CAMK2N1, RET, NPR3, DLGAP1, KDM5D, ABCA13, ADAMTS19, WDR47, CCDC146, CEP85L, C1orf226, HSPA8P15, TTI2, HOXA9, ZNF300, SUCLG2P2, ENPP1, OR7E26P, ANKRD30B, AOPEP, LGR5, RP11-80I15.1, MAP3K19, SLC38A4,
MTND3P22, ART3, ADGRE4P, DDX3Y, RP11-138C24.2, NPIPP1, RPS3AP32, RP11-562I5.2, RGS7, TIMD4, FPGT-TNNI3K, LNX2, RAP2B, CCDC175, MTCO1P1, RP11-526D8.11, RP11-313P13.4, FRG1, TNNI3K, DHX9P1, POU3F2, RSBN1L, HSPA8P5, NLGN4Y, VN1R80P,
PMS2P9, ARHGAP20, TFPI2, RP11-195C7.3, DOCK11P1, JPH1, RP11-576C2.1, RP11-729L2.2, FREM3, BSNDP1, CTD-3233P19.8, FAM76B, FAM185BP, HSFY2, ZNF503, BARD1, NUDT5, TP53INP1, PGBD5, DPPA2P1, AC007000.10, SUCNR1, AQP8, TOX2, OR7E14P,
POLG2, NCKAP5, RP11-14N4.1, RP11-73M18.2, GDPD3, LEP, EIF2S2P3, H3C13, AC019097.7, CD46, GPR55, EMX1, EEF1A1P30, GPR171, MTCO3P39, NKAIN2, RP11-323I15.2, ZNF839P1, LRTM3, RP11-326A19.5, OR4F15, UPK3BP1, FOXN3, AC006042.8, FANCI,
VENTX, PMS2, SEZ6L, ARFGEF3, TNIK, ERLEC1P1, FAM227B, HNRNPA1P43, H2BC5, CCNG1P1, CCDC170, FGF7P1, RP11-722G7.1, ANO4, RAD54L, RP11-432I13.6, RP11-241F15.3, OFD1P7Y, RP4-717I23.2, TMA16, NKX6-2, OR9A4, CNKSR2, SAXO6, PSMA6P1,
FANCC, KIAA1549L, AGKP1, CH17-431G21.1, TMSB4Y, OFD1P4Y, L1TD1, DDX53, CYP2G1P, NIPA2P1, SPTA1, USP9YP14, GALNT13, PGM2L1, ASB14, EEF1A1P19, ERICH6, RTN1, FGL2, SPIN3, CCDC39, AC073551.1, RP3-522P13.1, GLCCI1, FRG1CP

Down-regulated or lower (250):
AC004953.1, AC005517.3, AC009977.1, AC016582.2, AC018442.1, AC019181.3, AC073072.1, AC111200.2, AC112497.1, AF196972.3, AKIRIN1P2, AKR1B10, AL022397.1, AL138479.3, AMPH, ANO10, ANO2, AP000936.1, APBA2, ARMC12, ASIC1, ATP6V0E1P1, BAIAP3, BHLHE22, BMP6,
BMS1P10, BMS1P11, BMS1P9, BSNDP2, C16orf54, C2CD2, CA4, CACNA1G, CCDC144A, CCDC28A-AS1, CCDC33, CCDC74A, CCDC74B, CCN3, CD40, CDC42EP1, CDPF1, CDRT4, CHGB, CIB2, CNN1, COL16A1, CORO1C, CPAMD8, CPXM2,
CSMD2, CSRNP1, CTC-398G3.1, CTD-2046J7.1, CTD-2262B20.1, CTD-2522E6.4, CTF1, DAAM1, DENND2B, DGKB, DLGAP4, DNAAF11, DNAJB1, DNAJC5G, DUSP18, DUSP8, DUXAP9, EEF1A1P10, EEF1A1P4, EGFLAM, EIF4BP2, EPAS1, EPHB1, ERVMER34-1, ETS1,
EXOC3L2, FAM53C, FAM90A24, FBLN7, FBXL12, FGF17, FLCN, FOCAD, FRMD6, FSTL3, GABRA1, GADD45G, GALNT4, GFRA2, GNAZ, GP2, GPRASP3, GRM3, HECW1, HIP1R, HMGB1P8, HRH4, HSPA1A, HSPA1B, HSPB1,
IGKV1OR9-2, KCNC2, KCTD1, KIAA0319, KRASP1, LA16C-306E5.2, LLNLR-285B5.1, LPAR3, LURAP1L, LUZP2, LYPD6, LYPD6B, LZTS2, MAB21L4, MAGED1, MATCAP2, MBL1P, MCC, MCF2L, MFAP4, MICOS10-NBL1, MIX23P3, MPDZ, MPHOSPH6, MTCO3P29,
MTMR9LP, MTND1P21, MTRNR2L6, MYO10, MYOM1, NCS1, NDUFB2P1, NEBL, NETO2, NR5A2, ORAI1, P3H4, PAEP, PCDHB7, PCDHGA1, PCSK4, PDLIM7, PDPK2P, PDPN, PEG3, PELO, PGAM1P11, PGAP4, PHYHIP, PITPNM2,
PLA2G4C, PMM1, PNPLA4, POLR3H, PPP2R5B, PPP5C, PRND, PRSS12, PSG1, PSG7, PSMD10P2, PSORS1C1, PSORS1C2, PTPRM, PXN, RAET1K, RASIP1, RBM22P4, REM1, RGS3, RHEBP2, RNASEK-C17orf49, RNF208, RP11-1029M24.4, RP11-106D4.3,
RP11-12A20.4, RP11-12A20.6, RP11-12A20.7, RP11-153I24.5, RP11-183E9.2, RP11-214O14.1, RP11-252A24.8, RP11-295B17.6, RP11-343H5.4, RP11-460E7.8, RP11-460N11.2, RP11-487I5.4, RP11-849F2.7, RPL29P14, RPL29P25, RPL7AP65, RPS12P5, RPS16P5, RRAS, S100A16, SASH1, SCD, SCN2B, SEPTIN4, SEPTIN5,
SERPIND1, SHC2, SHROOM4, SLC25A23, SLC29A2, SLC39A4, SLC6A11, SLC7A13, SMIM10L2B, SPATA24, SPR, SYNGR1, TAL1, TBC1D10A, TBC1D25, TBKBP1, TCAF1P1, TCL1A, TEX15, TMEM108, TMEM184B, TNMD, TPM2, TPPP3, TRIB2,
TRIM16, TRIM16L, TSNAXIP1, TTLL12, TXNDC5, TYR, U2AF1, USP9YP21, VDAC2P1, VPS37B, VWFP1, WASF3, WBP1LP2, WDR86, WEE1, WNT7B, XKR8, ZFP42, ZIM2, ZNF355P, ZNF384, ZNF385B, ZNF774, ZSCAN18, ZSWIM5
